CBX2
Homo sapiens, Harmonizome dataset LINCS L1000 CMAP CRISPR Knockout Consensus Signatures

chromobox homolog 2. This gene encodes a component of the polycomb multiprotein complex, which is required to maintain the transcriptionally repressive state of many genes throughout development via chromatin remodeling and modification of histones. Disruption of this gene in mice results in male-to-female gonadal sex reversal. Mutations in this gene are also associated with gonadal dysgenesis in humans. Alternatively spliced transcript variants encoding different isoforms have been noted for this gene.[provided by RefSeq, Mar 2010] (NCBI Entrez Gene Database, 84733)

Link: https://ncbi.nlm.nih.gov/gene/84733
Set type: gene perturbation
Association: gene-gene associations by differential expression of gene A following perturbation of gene B
Measurement: gene expression by L1000 assay

Increased expression (248):
S100A9, METRN, ABCC5, COL11A1, GOLT1B, HS2ST1, HMGCS1, S100A8, SNAI2, S100A2, SERPINB5, GREM1, SLPI, MAP7, CCN2, COL10A1, KRT5, AREG, WT1, KRT14, JAG1, PERP, HSPA6, CRISP3, AEBP1,
KRT6B, HSPB1, CHAC1, DSP, NOTCH1, CEACAM6, INHBA, SLC38A1, THBS1, COMP, TPSAB1, TM4SF1, FBXO11, THBS2, EREG, NEAT1, TAGLN, CEL, KRT6A, MYO1B, ASPN, LCN2, IER5, SLC39A8, STXBP2,
STK26, OSBPL10, CST6, HSPA1A, S100P, NPIPB3, CLEC2B, TFRC, TGFB1, BICC1, TNNT1, FST, SFN, CRABP2, SGK1, PKP1, KCTD12, SPRR1B, PAWR, FGFBP1, DSC2, EIF5, TRIM29, DEFA4, SCGB2A1,
PELI1, ARNT2, KRT17, SDC1, SLC38A2, GAS6, SULF1, WDR7, GNA15, PLAU, IGFBP2, SPRR1A, SQLE, PRG2, MICAL2, PKP2, KRT7, CA12, TNS3, SCGB2A2, PRSS3, CXADR, ECM1, HMGN3, SLC30A1,
PRKCI, CTSK, HDAC9, TCIRG1, LEF1, SGCE, MICB, BGN, QPRT, FGFR2, VPS4B, PLXNB1, KLF6, MARCHF6, SPINT1, H1-2, MPO, TOB1, PYCARD, SERPINB1, SRD5A1, IPO13, CSTA, MBD2, ISYNA1,
ZNRD2, GADD45A, CAMP, SIK1, HSPA2, SLC20A1, CENPT, HAUS3, UBE2L6, F2RL1, ZNF586, CFD, MT1X, ABHD3, S100A12, XIC, CELSR1, MMP11, COXFA4L2, USP25, RRM2, MARCKS, ACAT2, AMDHD2, MOB4,
SQOR, SNX13, PIP4K2C, KRT23, KLK5, CCNG2, KANK1, AMIGO2, EIF4E2, CLTB, SERPINB2, MFAP5, CLC, KRT16, CYP4F3, CLDN3, PTK2B, DUSP6, UPK1B, HMGCS2, EIF5A, SHB, E2F3, HOXB6, INAVA,
PEG10, CEP57, MYC, DSG3, LYPD3, KRT15, APOLD1, ARHGEF4, MCM4, SKAP2, LAMP5, KLK7, MNAT1, CEBPG, EPYC, JUP, STK10, SLC1A1, FCGR2B, H2BC5, ADCY7, WSB1, PTPN3, CLDN7, PHF10,
CTBP2, COMT, ARHGEF2, F13A1, IGFBP1, VAV3, MRPL18, PPP3CA, EHF, LIMS1, ZBED2, RHCG, TFAP2A, MIS18BP1, SQSTM1, TYMS, LXN, PNN, ELF3, EMP1, TUFT1, RIN2, EPS8L2, PLA2G4A, ABAT,
TTYH1, CNIH4, DNAJA1, DR1, DUSP7, DDX3X, ELOC, SLCO4A1, GRK2, EMX2, PXDC1, GPX2, PCK1, MMP19, ERMP1, ARG1, PLCXD1, ZCCHC10, LRFN4, CDK2AP1, GALNT1, RAB21, LRRC40

Decreased expression (249):
SPRED2, NEFH, FIS1, SFRP1, SSBP2, GPC3, KDM3A, DLK1, RNF167, NRN1, FGF13, ITM2A, NR2F2, C2CD2, ADO, LGALS3BP, TMEM255A, EGR2, ATP6V1D, SRC, MYBPC1, LRRN3, TSPAN8, NES, GSTT1,
IGFBP5, NIBAN1, CEP15, SELL, RNPS1, PTCH1, OLFM1, NRCAM, CXCL13, NRIP3, NELL1, ENO2, TIMM17B, BMP4, TFF1, CDC25B, CAV1, RETREG1, BST2, MYO5C, GREB1, DIRAS3, BIN1, RHOBTB3, NOVA1,
G0S2, EPB41L3, S100B, PLP1, REEP1, SORD, PRKCH, CPVL, TNC, NPY1R, RPS4Y1, IGFBP6, HLA-DQA1, C1S, OXTR, ENPP2, FABP7, MGP, ALDH1A2, KDM5D, MFAP4, SNAP25, SMARCA1, NAV3, TGM2,
SHOX2, HSPB6, CSGALNACT1, EIF1AY, ALDH2, XPO7, IMPDH2, HLA-DPA1, CPEB1, COL1A2, PBX1, MAGED2, MAOB, ACTB, NID1, TGFBR3, IGSF1, DEPP1, ANXA2, PRMT1, PER3, EGR1, GATA3, NCAPD3, TNNC1,
NEK7, PPP1R1A, SLC6A8, C1orf115, COQ8A, CD3D, CHI3L2, HLA-DRA, SLC22A4, PEG3, GAP43, MAGED1, GYPC, TBX3, IRF4, GYG1, GALNT12, CCNG1, CAV2, FHOD3, HMG20B, BCL2, ABCA8, CRYAB, RAMP3,
ATP6V0E2, GPR183, NFIC, STMN2, LY6E, SYNM, PIP4K2A, GATM, RBMS3, BATF3, UCHL1, CHRDL1, FOXN3, LGALS13, EFHD1, TRIP6, MEOX2, CST3, EPAS1, A2M, FAM171A1, GIMAP4, TNS1, SLIT2, KCNK3,
CHGB, DHTKD1, PBXIP1, FMO2, BEX3, TMOD1, MAMLD1, PCYOX1, LIMA1, WASHC4, SEPHS1, MDH1, ERAP2, SLC22A5, IQGAP2, TMX4, CSDE1, FRS2, ATP8A1, CTR9, APLNR, C1orf54, FCGBP, GLG1, GPD1L,
SLN, RRAS2, SPARC, PRUNE2, CAPN6, HLA-DRB1, GYS1, ETFB, TTC39A, CCL22, PRKCA, EXTL2, ACKR3, ME2, SERPINB6, GALNT7, IFI44L, SASH3, PLOD2, CXCL5, ATP1A1, TSPYL5, MAN2A1, GLCE, EPHA4,
ABCB1, BCL11B, SLC4A4, ELOVL5, ACTN2, SVIL, HS3ST1, CETN2, ARMCX2, TARBP1, PARM1, OGN, ERC2, MEN1, ANPEP, ERP29, MAP1A, PPARG, GATD3, PITRM1, HNMT, PKIG, HSPA12A, GPC4, ALDH9A1,
ZBTB38, MBOAT7, ANP32A, CUL4B, WWTR1, TYRO3, ITGA4, CLEC1A, ACP6, PRKAG1, CDKN1C, SEMA4C, SLC47A1, CNTNAP2, PRL, TREM1, SELENOW, VWF, IER2, FBP1, CNIH3, CD2, CADPS2, CELF2
